# valproic acid-4438

Organism: Homo sapiens
Source: Harmonizome dataset CMAP Signatures of Differentially Expressed Genes for Small Molecules
Set type: small molecule perturbation
Association: gene-small molecule associations by differential expression of gene following small molecule perturbation
Measurement: gene expression by microarray

Increased expression (98):
CHL1, ARSA, MAGI2, CPEB1, ST3GAL5, ECE1, ZIM2, FGF1, TRANK1, FKBP10, IRF8, RLN1, KIF5C, CCR8, EPS8L3, SFI1, ARRB1, EGR2, CDK20, RBM34, MUC6, LGALS8, ZFP2, TNFRSF13B, AMH,
RPS4Y1, AKAP5, ITGA7, NRF1, PSG9, GGT1, FADS3, SPOCK3, CD34, PTCH2, SYT1, SUPT20H, FRMD4A, TP53I11, BET1L, KLHL23, KCNH2, HPX, MMP14, NEU3, JUND, CLTA, LY6G6C, TNFRSF9, CYP1A1,
EML3, LIMS2, ELAVL3, GNAO1, VPS13C, ARTN, FAS, ATP10B, DGCR2, TGFB2, ENOX2, H4C2, USP46, PLAG1, CD47, SIRPA, BCL2L11, EDRF1, FUBP1, ZFP36L2, TNFAIP2, ZNF280A, QPRT, DOK1, UST,
TLL1, RABEP2, TPP1, SERPINA5, DTNA, LRRC2, MIP, HEMK1, PRR5L, RNASEL, ARHGAP28, ITPR2, ACTN2, CRYM, DNAJB5, CACNA2D2, PIP5K1A, OSGIN2, TRIM48, RETREG1, ACSBG2, CPZ, UCP1

Decreased expression (97):
A1CF, ACTG2, ADAM23, ADAMTS20, ALDH2, AOC2, APBB1, ARHGAP10, ATAD5, ATAT1, ATP1A3, AURKC, B9D2, CD79B, CENPO, CGREF1, CNGB3, DDN, DEPDC5, DNAJA4, DPF3, ENO3, ENTPD5, ERCC4, ERN2,
FBXO31, FLCN, FMOD, GABRA2, GABRR2, GAN, GEMIN8, GJA9, GNL3LP1, GOLGA6A, GSTT2, GTF2A1, GTF3C5, GUCY1B2, H1-3, H1-4, H2BC15, H3C3, H4C3, HERC3, HLA-DMB, HNRNPA3P1, IFT54, IL11RA, INO80D,
KCNS1, KIRREL1, KIT, KLHL21, LIN7B, MEFV, MGAT5, MILR1, MRAS, MRPS18C, MTA2, NEUROD4, NOCT, NSUN6, OR2B6, OR2F1, PADI1, PCOTH, POLL, POU3F2, PRKAB2, PTPRE, RNF126P1, RPL10L, SCG2,
SCIN, SEC14L2, SLC25A23, SLC29A3, SMR3A, STAG3, SULT2B1, THRAP3, TNFRSF8, TRIM45, TSKU, TUT1, WDR25, YIF1B, ZBTB33, ZNF280D, ZNF391, ZNF528, ZNF639, ZNF8, ZNHIT2, ZSCAN2
